Pou2af1 NULL MUTATION mouse GSE12356 sample 598
Mus musculus, Enrichr library Gene Perturbations from GEO

Study: GSE12356
Set type: genes differentially expressed after knockdown, knockout, mutation or overexpression of the named gene
Resource: http://www.ncbi.nlm.nih.gov/geo/

Up-regulated or higher (303):
4833420G17Rik, Abcb4, Abcd1, Abcg1, Abhd17a, Ablim1, Actb, Adamts7, Adgre5, Ahsp, Akap12, Ankrd13a, Anxa1, Anxa11, Arf1, Arhgap21, Arhgap27, Arhgap45, Arhgdia, Arhgdib, Arhgef1, Arpc2, Atp13a2, Atp1b1, Atp1b3,
Atp5mc3, Azin1, B2m, B3gnt2, Bach2, BC094435, Bckdha, Blk, Blnk, Ca1, Ca2, Camp, Capns1, Cbfa2t3, Cbfb, Cbx4, Ccnd3, Cd177, Cd19, Cd38, Cd47, Cd52, Cd72, Cd79a, Cdc42ep3,
Cep250, Chchd10, Chil3, Clec2d, Clic1, Clk1, Cmtm7, Col5a3, Coq7, Coro1b, Cotl1, Crip1, Csde1, Csrp2, Cst3, Ctdsp1, Ctdsp2, Ctsb, Ctse, Cxcr4, Cxxc5, Cyfip2, Cytip, Dbnl, Ddit4,
Ddx17, Dennd5a, Desi1, Dgka, Dnajc7, Dnajc8, Dock2, Dynlt1a, Edem3, Eef1a1, Eef2, Eif4a1, Elane, Elovl5, Emp3, Endou, Eno1, Erdr1x, Ero1a, Etfb, F13a1, F5, Fbxl12, Fcgr2b, Fcrla,
Fermt3, Fh1, Fmnl1, Foxo1, Foxp1, Fth1, Fus, Gapdh, Gemin7, Glcci1, Gm11702, Gm16374, GM19974, Gm2710, Gm3579, Gm5805, Gm8225, Gna11, Gpam, Gpsm3, Gpx4, Gstt2, H2-D1, H2-K1, H2-M3,
H2-Q6, H2-Q7, H2ac23, H2ax, H3f3a, H3f5, Hba-a1, Hbb-b1, Hdac5, Herpud1, Hibadh, Hmbs, Hmga1b, Hsd17b11, Dap, Icam2, Idh2, Ifitm6, Igll1, Il2ra, Il7r, Inpp5k, Irf4, Iscu, Itm2b,
Kdelr1, Klf13, Kpna2, Lamp1, Laptm5, Lcn2, Lgals1, Lgals9, Lmo4, LOC630855, Lsp1, Ltf, Ly6c1, Lyz1, Lyz2, Macroh2a1, Maf1, Mbnl1, Mef2d, Mir142, Mki67, Mknk2, Mmp11, Mgat1, Morf4l1,
Morf4l1-ps1, Mpc2, Mpo, Psap, Mtss1, Myb, Mylip, Myo1c, Myo7a, Napsa, Ncf4, Neat1, Nfkbia, Ngp, Nnt, Nop10, Cnp, Nr1h2, Nup210, Oaz1, Oaz1-ps, Pabpn1, Paip2, Pgls, Pglyrp1,
Pip5k1c, Pld4, Plin3, Pold1, Polr2a, Ppnr, Ppp2r5a, Ppt1, Prep, Prmt2ip, Ptk2b, Ptma, Ptp4a3, Pycard, Rab5c, Rag1, Rag2, Raly, Ramp1, Rbm7, Rela, Rexo2, Rnaset2a, Zfp36, Rnf167,
Rnf181, Rnf187, Rplp1, Rps23, Rrm2b, Rsph9, Rsrp1, S100a11, S100a8, S100a9, S1pr4, Saraf, Sash3, Sbk1, Scap, Sdc1, Selenow, Selplg, Sh3bgrl3, Slc16a1, Slc25a3, Slc25a37, Slc30a5, Slc37a4, Slc44a2,
Smarca4, Smim14, Snx17, Sorl1, Srgn, Srsf5, Stard10, Sting1, Stk10, Stk38, Sun2, Supt16, Supt5, Syk, Tcf3, Tcirg1, Tcl1b3, Tecr, Themis2, Tifa, Tle5, Tma7, Tmem229b, Tmem71, Tnfrsf13b,
Tnfrsf19, Tpt1, Trim11, Trim25, Tuba1b, Tuba4a, Txndc5, Txnip, Tyrobp, Ubald2, Ubb-ps, Ube2s, Ucp2, Unc93b1, Uqcrb, Vamp1, Vpreb1a, Vpreb1b, Wasf2, Xrcc6, Ybx3, Ywhaz, Zbtb18, Zc3h11a, Zdhhc14,
Zfp362, Zfp703, Zmpste24

Down-regulated or lower (297):
1200015M12Rik, 3930401B19Rik, 5031439G07Rik, Acp5, Akr1a1, Aldh2, Aldoa, Arpc3, Arpc5l, Atl2, Atm, Atp2a3, Atp5f1e, Atp5me, Atp5mf, Atp5pd, Atp6ap1, Banp, Blvrb, Brwd1, Btg1, Btg2, Cables2, Calm1, Calr,
Camk2d, Cct2, Cct5, Cd180, Cd37, Cd53, Cd74, Cd79b, Cd93, Cd99, Cdc25b, Cdk2ap2, Cfl1, Chchd2, Chmp2a, Chordc1, Cib1, Clta, Cmpk1, Cnn3, Cops9, Coro1a, Cox4i1, Cox6b1, Cox7a2,
Ctss, Ctsz, Cyp4f18, Cyrib, D17H6S56E-5, Dhx40, Dnaja1, Dok3, Dusp2, Dusp6, Dynll1, Dynlt3, E430024C06RIK, Eef1b2, Egln2, Egr1, Eif3d, Eif3e, Eif3f, Eif3g, Eif3h, Eif3i, Eif3k, Elk4, Elob,
Emg1, Emid1, Ero1b, Esd, Ets2, Evi2b, Fam117a, Fau, Fos, Fryl, Gadd45b, Gadd45g, Gas5, Gdi1, Gga2, Gm10268, Gm10269, Gm10335, Gm10709, Gm12191, Gm12508, Gm16409, GM20253, GM2397, Gm4076,
Gm5526, Gm6402, Gm6788, Gpbp1, Grk2, Grk6, H1f2, H2-Aa, H2-Ab1, H2-T23, H2ac25, H2bc13, H3c14, H4c3, Hax1, Hck, Hint1, Hip1r, Hmgn1, Hnrnpc, Hnrnpm, Hsp90ab1, Hspa2, Hspa5, Hspa8,
Hsph1, Ifi209, Ifi27l2a, Ifi30, Ift22, Igh-VJ558, Ighm, Igkj1, Igkv12-46, Igkv6-25, Igkv8-30, Iglv1, Il12a, Il4i1b, Irf8, Itpr3, Jun, Jund, Klf2, Limd1, LOC100044627, LOC100503055, LOC433053, Lpxn, Lsm3,
Lxn, Ly6d, Ly86, Lyn, Lynx1, Map4k1, Mbd4, Mdh2, Mlxip, Mrfap1, Ms4a1, Mycbp2, Myl4, Myl6, Myo1g, Naca, Ndufa11, Ndufa2, Ndufa3, Ndufa6, Ndufb11, Ndufb5, Ndufb8, Ndufs2, Ndufs8,
Nedd9, Ngdn, Nme2, Nop53, Npc2, Npm1, Tec, Otub2, Pabpc1, Pafah1b3, Pclaf, Pdia3, Pfn1, Plac8, Plcg2, Pnp, Pold4, Polm, Polr2g, Polr2k, Pou2af1, Psmb3, Pten, Ptgr1, Ptpn6,
Ralgps2, Rchy1, Rere, Rfx5, Rgs10, Rgs2, Rhob, Ripor2, Rpl10, Rpl13, Rpl13a, Rpl14-ps1, Rpl17-ps10, Rpl18, Rpl19, Rpl21, Rpl23a, Rpl24, Rpl26, Rpl27, Rpl27a, Rpl28, Rpl3, Rpl31-ps12, Rpl34,
Rpl35, Rpl35a, Rpl36, Rpl36al, Rpl36a, Rpl37rt, Rpl39, Rpl4, Rpl41, Rpl6, Rpl7, Rpl7a, Rpl8, Rpl9, Rplp2, Rps11, Rps15, Rps15a, Rps17, Rps20, Rps21, Rps24, Rps25, Rps26, Rps27rt, Rps3,
Rps3a1, Rps5, Rps6-ps4, Rps8, Rps9, Rpsa, Rtraf, Scd1, Sdc4, Sec61g, Selenop, Selenot, Serp1, Sesn3, Slamf9, Slc15a4, Slc1a5, Smap2, Snhg8, Snrpg, Sox4, Spg21, Spib, Srp14, St6gal1,
Stambpl1, Swap70, Syvn1, Tes, Tgfb1, Thbd, Tmem50b, Tmprss3, Tmsb4x, Tnfrsf13c, Tnk2, Traf3ip2, Traf5, Tram1, Trib2, Trim17, Vars1, Vpreb3, Was, Yeats4, Zfpm1
